Organism: Homo sapiens
Source: Harmonizome dataset Sci-Plex Drug Perturbation Signatures
Set type: drug perturbation
Association: gene-drug perturbation associations by differential expression of gene following drug perturbation
Measurement: gene expression by RNA-seq

Increased expression (500):
HSPB1, SCD, FDPS, KRT18, KRT19, SQLE, LDLR, TOP6BL, GPRC5A, USP32, HMGCS1, TANC2, DTNA, NAV1, IGF1R, BCAS3, ABCC5, LLGL2, GREB1, DSPP, FOXO3, AREG, CFAP97D1, ZKSCAN1, MVD,
RNF115, PATJ, SYNE2, RPL12, BCAS1, SLC7A2, MLPH, SPTSSB, RPS21, PPM1D, RPS3, RPS5, RPLP0, SREBF2, ERBB4, GATA3, ACSS2, UBL4A, INSIG1, LMBR1, NBEAL1, IDI1, ATP8B1, FUT8, GSK3B,
GTF2I, ERBB3, BRWD1, KMT2C, FOXP1, RPL28, CELSR2, ABHD2, TUBA1A, AGAP1, PBX1, EVL, DHCR7, MYH14, RPLP1, LGALS3, RBM6, MDM2, FDFT1, RPL8, KDM2A, RHPN2, ATOSA, SYTL2, FGF13,
PDE8A, N4BP2L2, PARP4, ATP9A, RAD51B, FLNA, TRIM37, EZR, SQSTM1, CDPF1, KDM5B, SVIL, CDK19, LPIN1, RPS11, DSCAM, MMAB, CTSD, PIP5K1A, RAD9A, KLF6, UBE2B, HIVEP3, CALCR, FTH1,
AHNAK, SPATS2L, PCED1B, RPL30, DAAM1, PTPN12, ZNF217, THSD4, RAB11FIP3, OGA, ELAPOR1, RPL7A, IER5L, GDF15, CFDP1, PTMS, NOS1AP, REST, NPEPPS, WSB1, RPL37A, MYO9A, ENSA, GTF2IRD1, MAP3K3,
CUX1, ADGRG6, ATXN7, GOLGB1, SLC25A1, TNRC6B, KDM4C, TMOD3, MAVS, EIF2AK3, TOP2B, MLXIP, RALGAPA2, EPB41L5, PCDHB16, WWP1, SLC6A4, ITGB4, SOS2, CTBP2, HECTD4, CLDN3, KRT80, CCSER2, CYP20A1,
RGS6, CNKSR3, MUSK, GPR137C, ESYT2, S100A14, BICRAL, TMED8, LAMTOR4, S100A10, SMURF1, ELOVL6, RSRP1, THOC7, CELF1, RPS18, UBE2H, CTNND2, CSTPP1, CHURC1, GOLGA2, JMJD1C, CLDN4, NHERF1, KMT2A,
KLF7, DNASE1, EEF2, COX5B, ZNF106, MRPL13, SGCG, TTLL10, TRIM56, AK1, SMIM14, XRN1, ADGRV1, TMSB10, HDGF, HMGCR, DNAAF9, AAK1, RPS20, FTL, ACTN1, GAB2, GNAS, RPL35A, BABAM2,
YWHAZ, PTPN21, MUC1, CLU, MYL12B, ZC3HAV1, PSMD4, ATXN1, JUND, PHACTR2, INSR, C6orf141, ACLY, FOXA1, PRUNE2, RUFY1, PARP14, HOOK2, SETDB1, PXDN, PSD3, DRAM1, BCAT2, ARSG, ARFGEF3,
ICA1, BAZ2B, RSF1, TSPAN15, BPTF, DSTYK, SIL1, AMBRA1, NUFIP2, NFATC2IP, ST6GALNAC2, IER3, SNED1, PRKCH, MACF1, TINCR, ITPK1, VPS13B, RPS15, CERS6, ELF3, YPEL3, HIP1, JUN, FOXN3,
TMEM65, STXBP1, ISG20, VMP1, HEATR6, CEP95, PAWR, CHD6, NRIP1, LRRFIP1, SERINC5, ABLIM1, KCTD20, ERC1, DIDO1, TBC1D17, TUBD1, RPL11, KIF16B, QSER1, CBX5, ANXA2, TM7SF2, ZNF721, SOS1,
GSE1, MYL6, MYL12A, SYT1, PREX1, GNB1, NDUFV3, SH3D19, ULK1, EXOC6, WIPF1, SNTB2, TXNIP, ARPP19, WIPI2, FHIT, PRXL2A, S100A11, NIPAL2, GPBP1L1, FLNB, KPNB1, DPYD, SLFN5, RNPS1,
SPPL3, R3HDM2, KLHL24, BRAT1, TLK2, RPS25, RNF43, TESK2, CUEDC1, EIF2S3, SAMD4A, RPS27L, MMP16, P4HTM, RHOA, CEP89, UVRAG, CAPNS1, PHC3, RHOB, ATF7IP, ADAR, MSMO1, HNRNPA0, TNFRSF10B,
TBC1D12, RNF167, RAB11FIP1, LOC112694756, DCLK1, EHBP1, ZBTB10, TJP1, RPS6KA5, MCCC1, TMSB4X, NUMB, TMEM135, SKIL, UBAP1, GALNT11, RAPH1, EXT1, UBA52, RTF2, LARP1, PGPEP1, SPATA7, CCDC92, RUFY2,
NBR1, GRAMD1A, ARPC1B, EHMT1, PACS2, FRMD5, RPL10A, PRSS23, MYO15B, FASN, NEK8, MYO1B, SUSD1, YIPF4, RPS28, ABHD11, RNF168, ERG28, CDC42BPB, LTBP4, RNFT1, PKIB, RECQL5, LMAN2, AGO4,
OSBPL2, TBL1X, FBXL2, ATP5F1E, SLC30A6, EMCN, NEBL, ZNF91, ABCA3, CYB5B, XKR6, GNB5, FAM117B, RPS19, TRPC4AP, NBPF15, PRKG1, SDCCAG8, PHF20, STAT6, NRBP1, SSH1, MDH2, AUTS2, APP,
CYBA, ZXDC, GIPC1, MLLT10, ATP11A, SNX13, C6orf62, MAP2K5, MFGE8, STYXL1, LRSAM1, SIN3A, TXNRD1, PRKAR1A, INTS6, STK10, PPCDC, COX19, UNC13B, YPEL1, EPB41, ACBD3, RGS12, TDG, CAMTA1,
WASF2, DUSP16, ASXL1, ZCCHC8, BICDL1, SLC35E2B, LONP1, CLDN7, OSBPL9, DYRK1A, NPC1, SLC35E1, ERC2, HERC4, ACADVL, RACK1, CATSPERB, TAF1, PLEKHA5, SEC22C, ABCA5, NHP2, HELZ2, COXFA4, RPL38,
ATN1, RORA, PAPOLA, TACSTD2, AFF1, CEP104, SEMA3B, RNASE7, NMT1, UQCRC2, PGR, SEPHS1, CHMP5, RPL14, AK3, PYGB, NUP43, MAP3K21, LAMA4, MBTPS1, WIPI1, NCOA4, PLIN3, PLEKHM3, GPR107,
GRINA, AGAP3, OSBPL11, SPTAN1, BRD2, MGLL, MICALL2, CD47, LURAP1L, CMYA5, DSTN, ADCY1, PTMA, TDRD3, DAPK3, TOB1, MACC1, EPB41L1, CRACD, USP34, PLPP1, DOCK5, RPS12, RPL18, SARS2

Decreased expression (500):
SEMA3C, SULF2, BRIP1, GFRA1, WWOX, ESR1, GAPDH, GPC6, SLC39A6, PARD6B, PARD3, SLC24A3, APBB2, SMYD3, FZR1, AGR2, MTDH, INPP4B, BMP7, EMP2, CALR, PKM, LRP1B, PRKDC, CCND1,
IFI6, BIRC6, MKI67, ENO1, PMEPA1, CYRIB, HDLBP, PBX3, ATAD2, ELOF1, TENM3, ASAP1, PKP4, FAF1, SIPA1L3, SDK1, UGDH, ZNRF3, POTEF, EIF4G1, RPS6KB1, NRCAM, ARIH1, YWHAE, B4GALT1,
UBR3, MSI2, UBR5, MED13, MACROD2, GLG1, SCUBE2, DIAPH1, PRKCA, TMEM150C, RANBP17, JARID2, MALRD1, PRR11, RNF216, GLYR1, TRPS1, KTN1, ATP2B1, R3HDM1, SMC4, TPX2, SEPTIN9, SLC38A1, FGF12,
RSL1D1, HSPD1, PCDH7, H3-3B, MGAT5, ZMYND8, PSPC1, HSPA9, GNA14, NUP153, CANX, HACD2, RERG, RPS24, SCFD2, CKAP5, TEAD1, PIK3CB, PRKCE, THADA, PSMA7, CSDE1, TPD52L1, PUS7, PRKCSH,
PRRC2C, PIK3R1, SLC1A5, LY6E, APOD, CCDC47, CREBBP, PLXDC2, NCOA2, PPIB, NR2F2, NPDC1, DNAJC1, RPS8, WAC, ADARB1, VKORC1L1, MAP7, ITGB1, SPIDR, LPCAT1, RPLP2, NECAB1, TMBIM6, DDX56,
TFF1, ACTN4, PPM1G, PABPC1, TUG1, ZNF609, TYW1, SERPINA3, RPL19, PPP6R2, NAA25, SIPA1L1, PSMD6, SFPQ, CADM1, CARMIL1, HM13, SERBP1, TCERG1, SPPL2A, SENP6, EEF1A2, MPP2, POLR2A, PRAG1,
INVS, TET2, XPO4, PPP3CA, HUWE1, THOC2, AURKA, NCOA6, HACD3, CADPS2, PTGES2, SMCHD1, MRTFA, ILF3, HNRNPA2B1, HELLS, RPN1, BSG, CDK6, RNF24, GDI2, SLC25A21, ADAMTS19, ZNF652, PCMT1,
CALU, TMX1, SEC11A, KIF4A, LRPAP1, DLG1, SFXN2, LSM14A, ZSWIM6, PPM1E, GSPT1, MED13L, PRC1, ANKRD17, GFPT1, VAV2, RAB7A, FREM2, MGP, EIF3B, CHCHD3, CMSS1, PITPNA, COP1, TAF3,
HMCN1, CDK17, H1-10, P4HB, HNRNPAB, TNPO1, ALMS1, EPCAM, AP1G1, RPS29, RPRD2, GRHL2, SYAP1, HSP90B1, VPS53, TAOK3, HSPH1, THBS1, SUMO2, NRG3, UBL3, PRKCI, LONRF2, ELOB, LTAP1,
JPT2, STK24, CKAP4, ZNRF1, NHSL1, SMURF2, MCM6, TRERF1, ABL2, NRF1, EEA1, RNGTT, SLCO3A1, EPRS1, CLTC, TBC1D5, SKA2, CMTM6, CCT7, IDH2, NCAPG2, ACTR2, PTBP2, ETF1, VTA1,
NAP1L1, RAB2A, KNL1, FOXK1, RNASE3, VPS72, MAST4, LMX1B, LRIF1, CLPTM1, SKP1, EPHA4, RRP12, SHANK2, CBL, LDHA, NUP107, OPA3, MPHOSPH9, MAP3K7, TMEM164, ZFHX3, CD81, BRCA2, DDX5,
LDLRAD4, RABEP1, CAPZB, FCHSD2, TRIP12, ANO6, ZNF367, ZFAND3, ABL1, ITFG1, CIP2A, HS3ST3A1, PPP2R3C, ARHGAP11B, LGALS3BP, ELOVL1, EPC2, NMD3, HEATR1, PPP6R3, CHD4, FKBP4, ANLN, SRGAP2, TMPO,
CRK, SSR2, DNAJC11, PPP1R10, CEP128, PA2G4, UGCG, TASOR2, PTPRF, CLINT1, PTRH2, PSMC6, SF3B3, PSME4, PPP5C, HNRNPF, DTNB, DNM1L, PRPF8, TRAPPC10, PNN, CDK5RAP2, RHOBTB3, FKBP5, ELF2,
RANGAP1, TCF7L2, KDM6A, SND1, PIEZO1, RNASE12, CASK, NUP205, PTEN, GTF3C4, GMDS, IPO7, EIF3I, EIF4G3, TIAL1, APPBP2, ATP2A2, LDLRAD3, DLC1, RPL39, EPS8, SCAMP2, RBMX, MARK2, ITGAV,
SMG7, PDZRN3, USP15, TMEM132A, SPOPL, KDELR2, CYP1B1, DIP2B, RMND1, IPO9, DBF4, PPDPF, DAD1, COL4A5, NOP58, MCM4, ALG8, MAPK1, SNRPB, ZMIZ1, PIGM, NOLC1, MAP4K3, RAPGEF1, H4C3,
OS9, UTP4, SH3GLB2, SFXN5, EIF3A, WDFY3, ITPR2, RC3H2, MBD5, AP3B1, LRRC58, MTHFD1L, MIA3, KYNU, RPS10, CCT2, TMEM245, GTF2F2, LIN7A, TNPO2, UQCR11, GATAD2A, NCOR1, OSBPL10, KHSRP,
RNF4, STRBP, TTC19, CUL3, IWS1, USP14, SETD5, TACC1, ARFGEF1, BID, FANCL, MAP3K1, XPO1, PPP2R5E, SFXN1, MMADHC, URGCP, SRSF10, SUCLG2, SLC44A2, VTI1A, CCDC14, PERP, ZHX3, NUP155,
WASL, MGST1, ASPM, AP2M1, GSTCD, FERMT2, GRN, NDC80, TNPO3, ZFYVE16, ABCF1, PRKAR1B, GALNT15, EMB, SLC39A1, NDUFC2, TFAP2A, SPATS2, URI1, SMG1, RBM14-RBM4, CDV3, CLPTM1L, KIF2C, ZNF592,
GALNT6, MLLT3, EFTUD2, BRI3BP, SERPINA2, NPNT, FBXW11, XRCC6, AKIRIN1, LIN52, SORCS2, CHSY1, CDCA4, SRSF7, PARD3B, PTPRG, PHTF1, NUP188, NDUFS5, DHX37, ELK4, MAD1L1, ARID5B, METTL8, MCM7,
CLSTN2, STRN3, EIF5AL1, FANCI, APLP2, EIF3G, FAM234A, ZBTB35, DNAJC5, USF3, ASF1B, MRTO4, SGO2, SLC35B1, COBLL1, TOP1, DNMBP, PNPLA8, STARD13, DNAJC22, CEP15, DIAPH3, RCL1, TUFM, EZH2

Gene list: MCF7_Alendronate sodium trihydrate_1µM_24h
Alendronate sodium trihydrate 1µM perturbation in MCF7 cell line at 24h timepoint (Sci-Plex)
